Organism: Homo sapiens
Source: KEA3, kinase perturbations GEO library
Content: genes that change after a single kinase is perturbed (GEO study)

Genes (273):
ACTN1, ADA, ADGRD1, AHSA1, AIM2, AKNA, ARHGEF3, ATAD3A, ATF5, ATP2A3, BAG2, BANK1, BASP1, BCL6, BEND4, BLNK, BPGM, BST2, C12orf75, C1orf220, CALML4, CBFA2T3, CCDC69, CCDC86, CCR6,
CD180, CD1C, CD22, CD72, CD79A, CD86, CDV3, CETP, CHCHD10, CHD4, CHORDC1, CHST2, CKAP4, CLECL1, CMTM3, COA7, CORO1A, CSK, CTSZ, CYP26A1, CYRIA, DBN1, DDN, DDX39A, DENND3,
DFFB, DHCR24, DHCR7, DHRS9, DIP2C, DNAJA1, DNAJB1, DOK3, DUSP2, DUSP6, DUSP7, EAF2, EBF1, EMB, ERF, EVI2B, FADS1, FADS3, FAM107B, FAM78A, FCGR2B, FCHSD2, FCRLA, FDFT1, FERMT3,
FKBP4, GAPT, GBP1, GCNT2, GPATCH4, GPR18, GPR82, GRPEL1, HIRA, HK2, HMCES, HMGCR, HMGCS1, HPDL, HSPA2, HSPA4L, HSPA5, HSPA8, HSPA9, HSPH1, HVCN1, ID2, ID3, IDI1, IER2,
IFI30, IFI44L, IFIT1, IFIT3, IFIT5, IFNLR1, IGLL1, IGSF6, IKZF3, INHBE, INKA1, INSIG1, IQSEC1, IRAG2, ISOC2, ITGA4, ITGAL, KCNN4, KLF10, KMO, LAT2, LCK, LDLR, LIG4, LIMA1,
LINC00158, LPCAT1, LRP8, LRRC2, LRRC32, LRRC34, LRRK2, LYAR, LYL1, LYSMD2, MACC1, MAT2A, MCOLN2, MEF2C, MFHAS1, MFSD2A, MIR29C, MIR646HG, MKNK2, MLLT11, MOB3A, MS4A1, MSMO1, MX1, MYBBP1A,
MYBPC2, MYO5C, N4BP3, NAA15, NAPSB, NCF4, NDUFAF4, NEK6, NOL4, NOP16, NTF3, NUFIP1, P2RY8, PA2G4, PAG1, PAK1IP1, PALD1, PARP9, PDIA3, PEA15, PGAM5, PHACTR1, PHF23, PIK3AP1, PITX1,
PKIG, PLAU, PLCG2, PLD6, PLEK, PLEKHA2, PLEKHO1, PLXNB2, PMEPA1, PNO1, PNP, POU2F2, PPARGC1B, PPP1R18, PPRC1, PRICKLE1, PRR7, PTEN, PTPN7, PTPRCAP, PXK, RAB33A, RAC2, RALGPS2, RAP1GAP2,
RASGRP1, RASSF2, RETREG1, RFTN1, RGS19, RNF175, RPL27A, RRP15, RRS1, S1PR1, S1PR2, SAMD9L, SASH3, SCD, SDF2L1, SEL1L3, SERHL2, SHISA3, SIPA1, SIT1, SLC15A4, SLC2A6, SLC38A5, SLC3A2, SLC7A5,
SLCO4A1, SMARCB1, SNORD50A, SPIB, SPP1, SQLE, ST3GAL6, ST6GALNAC4, STIP1, STK17B, STRBP, SURF6, SWAP70, SYNGR1, TASL, TBC1D10C, TFEB, TFRC, THUMPD1, THY1, TLCD3A, TLR10, TLR7, TMC8, TMEM200A,
TMEM64, TNFAIP8, TNFSF4, TOR4A, TPM4, TRIP6, TTC7A, UAP1L1, UBE2J1, UTP15, UTP18, UTP20, VAV3, VNN1, VPREB3, VWCE, WNT5A, WWC3, XAF1, ZBTB2, ZNF114, ZNF296, ZNF827

Set: SYK DRUGINHIBITION HUMAN GSE43510 SAMPLE 2059
